Organism: Homo sapiens
Source: Enrichr library RNAseq Automatic GEO Signatures Human
Set type: genes differentially expressed between conditions of a GEO RNA-seq study

Up-regulated or higher (250):
AC090498.1, ACBD3, ACO2, ACOT2, ACOXL, ACTN1, ADAMTS15, ADAMTS16, ADGRG6, AL358113.1, ALDH6A1, ALKBH1, AP5M1, ARHGEF34P, ARHGEF5, ARMCX2, ASCC2, ATG14, ATP6AP2, ATP6V1D, ATP6V1E1, BEX4, BICC1, BMS1P7, BROX,
C1QTNF1, CA11, CABIN1, CALR, CD109, CD2AP, CDC45, CDH11, CDH3, CDKN1B, CDKN2C, CELSR1, CEP128, CES2, CGB8, CGN, CHRNB1, CNIH3, COG4, COL6A5, COMT, CPVL, CREG1, CSDC2, CSRP1,
CTSZ, CXCL12, CYB5R3, CYP1A1, CYP7B1, DACT1, DDR1, DDT, DDTL, DHRS2, DLGAP4, DNAJA2, DNAJB11, DR1, DYNC1LI2, EDIL3, EFL1, EGR1, EIF3D, EIF4ENIF1, EMC7, ENAH, ENO4, EP300, EPCAM,
ERO1A, ETV4, EYA1, F11R, FAM111B, FAM162B, FERMT1, FERMT2, FUCA2, FZD6, GADD45B, GBA1, GCH1, GGT7, GLT8D2, GNL1, GOLGA2P5, GPRC5A, GRN, GSKIP, GTF2A1, GTSE1, HEXB, HLA-DQB1, HLA-DRB5,
IER3, IGFBP7, IL17RA, INA, IRF6, ITFG1, ITGB1P1, KIAA0040, KIAA1217, KIF23, KIF5A, KRT19, KRT222, KRT8, KSR1, KTN1, LAMA4, LAMB3, LEKR1, LGALS3, LGALS8, LIPG, LL22NC03-80A10.6, LPCAT2, LYPD1,
MAGED1, MAL2, MAP3K9, MAPK1, MAPK13, MAPK1IP1L, MFAP2, MGAT2, MICB, MIGA1, MMP24OS, MOCOS, MROH1, MRTFA, MYH9, MYO5B, NAA30, NCSTN, NEU1, NIPAL2, NMUR2, NOCT, NPC2, NPTN, NR3C1,
NUP50, OSTM1, OXCT1, PACSIN2, PAPSS2, PCNA, PERP, PEX3, PGM2L1, PHLDB2, PIP4K2C, PLEKHG1, PLP2, PMS2P6, PNMA1, PPIC, PPIL2, PPP1R10, PRR15, PRTFDC1, PSME3IP1, PTEN, PTGS2, PTPN6, PXDC1,
QPCT, RASGRF2, RBL2, RBM47, RBMS3, RCN2, RHEBP2, RHOXF1P1, RIN3, RING1, ROCK1P1, RP11-561B11.2, RP11-582E3.4, RP11-686D22.3, RP11-720N19.1, RPL36AL, RUNX1, S100A11, SACK1B, SAMM50, SDE2, SEC11A, SEL1L, SELENOS, SERP2,
SERPINB9, SHROOM1, SLC25A29, SLC35G2, SMAD7, SMIM10, SNAP29, SNRPD3, SOCS4, SOS2, SOX3, SPARC, SPECC1L, SPINT1, ST13, STON2, STXBP2, SYNC, SYTL4, TCEAL4, TCEAL8, TENT5A, TFAP2A, TFIP11, TGFB1,
THSD1, TMED10, TMEM184A, TMEM184B, TMEM260, TMSB15B, TOR1AIP1, TRIM9, TRIOBP, TRIP11, TSPAN6, TSTD1, UACA, ULBP3, UPP1, VAC14, VAV1, XBP1, YBX2, YWHAH, ZFYVE26, ZNF23, ZNF778, ZNRF3, ZSCAN12

Down-regulated or lower (250):
ABCA2, ABCB6, ABCC1, AC005105.2, AC092835.2, ADAM11, ADGRB3, AJM1, AMER1, ANKRD30BL, ANKS6, ANO4, ANP32B, ARHGAP24, ARHGEF4, B4GALNT4, BAHCC1, BCHE, BLOC1S5-TXNDC5, BMP5, BP-21201H5.1, BRSK2, BRWD3, C9orf153, CA2,
CA5BP1, CACNA1G, CACNA2D3, CACNB4, CALCRL, CAPN15, CBR4, CCND2, CCSER1, CDC14B, CDH12, CDK9, CHL1, CHRM3, CHSY3, CKS2, CMTM7, CNRIP1, COL6A1, CPLX1, CTD-2331H12.8, DCLK2, DECR2, DENND1A, DIP2C,
DIPK1B, DIRAS1, DLGAP1, DNPEP, DPP7, DPYSL5, E2F6, EBF3, ECPAS, EMX1, EN1, EPAS1, EPHA6, EPHB1, FAT4, FBXL7, FGFR3, FKTN, FNBP1, FRRS1L, GABBR2, GALNT13, GARNL3, GDF7, GFPT2,
GLI2, GNAL, GNGT1, GPM6A, GPRIN3, GPSM1, GRIK3, GRM3, GRSF1, GSTP1, H1-10, H2BC15, H6PD, HDHD3, HPCAL1, HS6ST1, HSPA12A, HSPA8P4, IAH1, IARS1, ID3, IGSF11, INSM1, IRS2, ITGB1BP1,
KCNA4, KCNJ8, KCNK2, KCNQ2, KCNQ5, KCNT2, KIAA1549L, KIAA1958, KLF15, KLHL29, LAMA1, LDAH, LHX2, LIN7A, LMX1B, LRP2, LRRC3, MAMDC4, MAP1A, MAPK8IP3, MDGA2, METTL26, MEX3A, MGST1, MRRF,
MTCL1, MVB12B, MXI1, MYC, MYL10, MYL12A, NAA15, NDNF, NDUFV2, NEK6, NELL2, NME4, NOTCH1, NPDC1, NPRL3, NPTX1, NPY1R, NR1D2, NR6A1, NSMF, NUCLEOLINP1, NWD2, P2RY1, PALD1, PALM,
PAX2, PCDHB14, PDE3A, PGGHG, PKN3, PLXNA1, PPFIA2, PPP2R2C, PRDM16, PRDM6, PREX2, PTGER3, PTGES2, PTPRM, PTPRZ1, PUM2, PYCR1, RAB11FIP3, RAB12, RABL6, RALGDS, RELT, RHBDL3, RNF122, RNF144A,
ROBO2, RORB, RP11-500M8.7, RP11-958N24.1, RPL12, RPS7, RSU1P3, RTN4RL1, SAMD5, SFRP1, SFRP2, SH3GLB2, SIX2, SLC19A1, SLC44A1, SLC47A1, SLC7A11, SLC7A2, SLC8A1, SMIM11, SORD2P, SRRM2, ST6GALNAC5, ST6GALNAC6, STOX2,
SULT1A1, SYT10, TAP2, TBL1X, TERT, TESC, TEX10, TFAP4, THAP4, THSD7A, TLE5, TMEFF2, TMEM131L, TMEM132E, TMEM250, TOR2A, TSHZ2, TUB, TXN, UNC5B, UNKL, UPK3BL1, USP14, VAV2, VPS13A,
VPS37D, VSNL1, VSTM4, WNK2, ZFAND5, ZMYND19, ZNF253, ZNF320, ZNF347, ZNF37BP, ZNF483, ZNF492, ZNF493, ZNF521, ZNF528, ZNF542P, ZNF618, ZNF626, ZNF667, ZNF726, ZNF730, ZNF736, ZNF764, ZNF808, ZNF93

Gene set: Overexpressing Noct 2-15 3F GSE142749 1
Study: GSE142749
